PRKCH knockdown 96h HEPG2
Homo sapiens, Enrichr library L1000 Kinase and GPCR Perturbations

Set type: genes differentially expressed after knockdown, knockout, mutation or overexpression of the named gene
Resource: https://clue.io/

Up-regulated or higher (300):
ABO, NIPAL3, UBA7, ZNF45, PPT2, HOXA6, PHLDB1, L3MBTL1, CRYBB3, ZNF839, NTN3, MAP3K6, MTHFSD, KIF17, PRKAB2, DHX57, PGAP1, CCDC40, PVT1, VRK3, BCL2, TCF25, RLBP1, BTNL3, ESRRA,
EXTL1, CAPN10, MAP3K13, ZNF76, BBS9, PRDM12, ARHGAP45, FOXB1, PAK1, MYH3, ZNF460, TEX11, AMN, ZNF268, PRPF31, ALS2CL, FOXH1, CBLB, RBM17, MBD3, DLG4, IRGQ, SEMA3F, KANK3, NPFF,
MYBPH, H4C7, ZNF614, MTRF1, ETV1, MAMLD1, CRADD, CADM4, ZNF771, KANK1, ATRX, HEXA-AS1, ETFB, IKZF4, MTOR, MAPKAPK5, POU2F2, LOC440792, ZNF484, CAPN5, EEA1, MON1B, MTNR1B, DBT, ZFTRAF1,
PRDM13, PLEKHH3, ADPGK, CLPX, TNXB, NPAS1, PRLH, PCDHA5, DIO3, URB1, ZNF223, SLC4A5, ADGRD2, SEMA3D, SRF, TRBV10-2, HOXD9, SEC14L4, FLJ20712, ELAVL3, KHSRP, ELP6, KRT19P2, FGF8, LFNG,
WNT2B, TK2, CACNA1B, KAT2A, CMTR1, MAP2K5, ZNF224, MRE11, KCNE1, ARMC9, ZNF432, EXOG, IFT54, KMT2D, ZNF8, POU2F1, ITSN1, ZBTB7C, TBL1Y, GRM8, PCDHGA9, CROCC, SCN10A, OR3A2, PDX1,
RITA1, TASL, TRPM8, RNF2, TBC1D13, LOC100134713, CCT8L2, HCLS1, ANGEL2, EFCAB6, FFAR3, ROBO4, PAX1, NOS2, SFRP5, ATXN3, EXOSC5, GPR32, ZNF550, RRAGB, CRYBG2, TBKBP1, ZNF337, EIF3M, ARHGEF12,
FUT7, PKNOX2, SUPT7L, SACK1E, MYF5, SPIDR, HES2, ADCY9, PITX3, INPPL1, MIP, CRYGC, ZDHHC17, DDB1, MEGF6, NSMAF, ZNF180, KRT84, EPHA1, LOC100506571, SIX5, TAOK3, RARA, RCC1L, H4C4,
KCNMB2, ADARB1, LOC100130741, UPF1, RASGRP2, SPG7, BEST1, DENND2A, DTX2, GDF11, SYF2, RFXAP, FSCN2, HLX, NEU2, POFUT2, CDK2, COL14A1, MLXIPL, LTB4R2, ABCG4, OPA3, PRRG4, RPS28, GON4L,
PYGO1, PLCE1, GUCY1A2, TGS1, DPF3, ETV2, DNAAF8, CHIA, TAOK2, ZNF576, LINC02249, MFNG, SCNN1G, ADAMTSL2, CPLANE2, ZSCAN2, GBX1, CHPF2, FGF21, SIPA1, GCK, MLL4, VPS39, ABCD4, FKBP6,
TRGV5, LOC100129648, P2RX2, TRAV8-3, DRICH1, MTERF4, MYEF2, TAF1C, PLXNA2, HLCS, NOX5, RERE, TUBA8, HEMK1, ARSD, CHRNA6, RDH8, ACSL4, OPRD1, SUGP1, HOXD3, DOCK6, NR4A1, APC2, PTCH2,
PPAN, NLGN3, GLP2R, TBX4, AKAP13, MAP2K4, MC3R, MYL10, SLC24A1, CFAP410, TTC23, CDH15, ANKMY1, GUCY2D, DGKE, CHRND, IRS4, CILK1, KIF25-AS1, AGFG2, TNS2, RAX, C1orf21, VWA7, INSL6,
SNRNP70, RAPSN, POLE2, PRX, BAP1, RNF8, GABRR2, AFF3, IKZF1, MAU2, GPR4, ST3GAL4, H3-4, KATNIP, API5, DNAJC24, FAM174B, VENTX, GPN2, CTAGE9, SHH, RANBP3, KLHL1, ADAMTS8, MID1

Down-regulated or lower (300):
RPL27, IQCK, SLC30A5, BUB1, ARL6IP4, BMP8A, HOXC13, PSMD5, DTNB, CD58, SLC2A11, PDHA2, BTNL2, KEL, PACC1, EMILIN2, GPR137, TEDAR, ATP6V0A2, DLGAP2, SLC13A4, POLR2C, PMS2P4, RPS23, ZNF286A,
SLC5A7, ADAM29, ABCB11, COX7A2L, CBX8, SCN4A, GJB3, OR52A1, KIR2DL5A, IRF2BP1, CEP152, STX2, JPT2, C5AR2, EXOC6B, PPIAL4A, AKIRIN2-AS1, CASR, LATS1, HNRNPA0, TOM1L2, PSMD9, HTR1E, ACSBG2, GPKOW,
MEPE, EYA3, PANK2, TTTY2, INSIG1, CZIB, INCENP, NFX1, GPR107, VN1R1, PHF2, PPP2R2D, PHF24, USP5, GLRA1, SLC5A4, MNX1, PGP, HFE, IL17A, IL1RAPL2, PKD2L2, KIR2DL1, DUT, MRPL18,
OLAH, IL21, THPO, CDKL2, SPATA1, GPR75, DNAJB12, TMC7, MAS1, CNR2, LOC145678, LOC100507164, LRRC37BP1, H3C12, XYLB, GMEB1, ZBED4, QPCTL, IFNA2, RAVER2, COX10, ASMT, AOC2, CLDN11, MAPK8,
PSMA5, EDA2R, HIRIP3, PADI4, SPICE1, CLK3, ASB6, OPRM1, SNX4, UBA6, PGLYRP4, PLSCR2, MORC1, CEP41, TRIM10, MCM3AP, ELOB, ADGRL1, RPS15A, TRAPPC9, KNL1, KIR3DX1, GML, ZNF440, CHAT,
IL17RC, CCDC30, MXD1, HRH4, ZSCAN12, FCAR, IFNA7, KRT35, C14orf93, LOC51145, AKAP5, NPY2R, THAP11, SLC25A30, SIGLEC5, OR1E1, FOXJ2, PPP2R5B, IGHG1, PCNA, LARGE1, NPRL3, RPS10, PEX10, LRRC75B,
USP29, KCNA4, RHD, CNGB3, SIL1, KRTAP1-3, GPD1, CCDC87, TAS2R7, EDA, LCT, PACS1, SLCO1A2, RASGRF1, FUBP1, SLC18A1, ART4, DDO, SDF2, ACRV1, GPR3, FNDC8, COQ7, WDR4, ATP6V0A1,
STRN, PDE6G, BCL9, TRMO, RHCE, OR2B6, RPS2P45, PRAMEF11, MTNR1A, CYP2U1, SURF1, PTK7, GNRHR, APLP1, VENTXP1, BTN2A3P, OR2S2, VPS53, PKMYT1, CEACAM8, C10orf95, CHRM2, CIDEA, RPS13, KIR2DS5,
SERPINB10, SSNA1, CDK5R2, GTSE1, HMOX2, CPNE6, MMP27, SIRPB1, SMAD9, STMN3, BTG4, PCDH11Y, SLC14A2, GYPE, C19orf53, PYHIN1, CPLX2, KCNJ10, CYRIB, CBL, ASCC1, KPNA1, ALDOAP2, NDUFA2, RREB1,
NOP56, FGF23, MMP20, NF2, BTF3, GRIN2B, ONECUT2, LOC1720, IRX4, GFER, SSX7, ADRA1D, TNFAIP1, DDR1-DT, CORT, SURF2, GP6, NRIP2, PRG3, CCDC70, CCZ1, ARSB, BPI, EPX, B4GALNT1,
TFG, GPR50, BARX2, LOC100128640, PGM5, DGCR11, NCK1, FLJ21369, HTR6, CST8, SYNGR4, FZD8, SNAPC3, SNX29, ZNF355P, MARK2, MLLT10, AFF2, PIGO, CFL1, CAMKK2, ALOXE3, SGK2, RNF40, ALLC,
FAM204A, CCR4, ICA1, ATXN2L, HS3ST3B1, ENSA, FAF2, CYLC2, SBSPON, BLOC1S1, RAB3D, CTAGE1, CYLC1, SRCAP, WNT10B, ATP6AP2, SNTB2, FOXE3, DENND6B, NUP54, PTPN12, RSRC2, KIR2DL2, LOC57399, PRKN
